Organism: Homo sapiens
Source: Enrichr library RNAseq Automatic GEO Signatures Human
Set type: genes differentially expressed between conditions of a GEO RNA-seq study

Up-regulated or higher (250):
ASXL3, ALDH1L2, PRAME, DTNA, SPARC, RUVBL1, DAAM2, CDCA5, TRIM9, SLC7A2, PDE3B, STRADB, SLC16A10, ILF2, DPYSL5, FRAS1, CECR2, ABCF2, BCAT1, SPECC1L, HSD17B11, MCAM, RAB6B, ADGRL1, ZNF704,
SMARCC1, ID4, LCP1, HIC2, CCT3, UCP2, SALL2, HOXD13, MPI, IQGAP2, ZEB1, TPGS2, RNF157, ADD2, CTH, GPC6, MAGED1, FGFR1, MARCKSL1, EFHD1, CKS2, ESPL1, TMEM98, KHDRBS3, DDR2,
NPTX1, EPB41L3, NHP2, BIRC5, RANBP1, PARVB, CYFIP2, IRS4, DOCK3, PRDX4, UCHL1, TOMM22, SLC35B4, NME1, TSPAN7, ANKRD19P, PTPRG, LDHB, RADX, HTT, LOC102724560, DPYSL3, DIRAS1, ADGRL3, SLC7A3,
TET1, PDHB, BEX4, NECTIN3, SLC43A1, PAX6, SMC1A, VASH1, AIFM1, EXO1, PGRMC1, SSBP1, ADSL, COCH, SEPTIN6, GRB10, TMEM132E, SMO, SLITRK5, MID1, FANCD2, PLAGL1, SMARCA1, TLE4, ENPP1,
NUP205, LIX1L, MXRA7, BEX3, PJA1, SUSD5, DRG1, PRPS1, RTCB, MEX3A, ARHGAP19, MLLT3, ZNF689, UBE2L3, HMGB3, NEFL, KCTD12, IGF2BP1, MTR, HIPK2, GLDC, ZNF703, BUB1, HOXB9, FLT4,
BEND4, ATP8A1, TUBA1B, MRFAP1, RNF125, CADM1, ACLY, MAPRE2, CD99L2, ADAMTS19, ZIC3, HEY1, NCR3LG1, CCDC117, CD99, RFLNB, ECI2, FAM171A1, CDH2, VIM, NIPSNAP1, LTBP1, AGK, NT5C3B, LIN28B,
VDAC3, CALM3, VCAN, TRIP13, TUBA1A, SOBP, NEFM, GDF11, PCDH9, EBF3, HASPIN, AKR1B1, GREB1L, FYN, ADAMTS1, PPM1H, NCAPH, MYH10, CDC25A, UBFD1, PCDH7, LRIG1, C14orf132, GLA, CREB5,
SERPINF1, PARP1, DENND5A, AMOT, COL6A1, FHL1, CPS1, ABCB1, ALDH1B1, PLS3, POU4F1, AKT3, CNTNAP2, LAMA1, TUB, CNN3, GYPC, ATXN10, C1QBP, MYO3A, SOD1, SEMA6A, PNMA2, ANXA6, DACH1,
HPRT1, ACVR2B, ARHGEF25, DAPK1, GATA4, XRCC6, POU3F3, TGIF2, UQCR10, ERO1B, HOXB6, TRIM24, GPRIN3, FOXF1, PLAT, NME4, CDC45, NSFP1, INSIG1, MCM10, HOXC4, CHPT1, NR2F1, SIX1, PRTFDC1,
ADCY1, LRCH2, ERH, FLNC, KIAA1549, GLUL, SLIT2, MAN1A1, SOX4, LONRF2, AKAP12, CMBL, RPL9, BCOR, JAM3, ATP8B2, FAT3, SDC2, CREB3L2, TSPAN6, ALDH1A2, ANK2, SEPTIN11, TGFBR3, LINC02693

Down-regulated or lower (250):
S100A14, C6orf132, TNFSF10, OAS1, SEL1L, FAM110C, ID1, GRHL1, MR1, ADGRF4, IFNGR1, NPNT, IRF9, RAB25, PLEKHA1, BLCAP, PARP14, FAM111A, ALDH3B2, GJA1, ZNF84, ARRDC3, HSPA1A, FOSL2, KRT10,
SLC22A3, DSP, HR, TMEM40, KLF5, ARHGEF28, LAMP1, AHNAK2, IGSF3, PERP, MFSD6, KRT17, CLIP1, IFI16, TGM1, KRT16, SYNM, ANXA8, TXNIP, ABCA12, SACK1A, FBXW7, SACK1F, SAT1, TSPYL5,
HHLA1, CLDN1, FABP5, SERPINB5, C1orf116, PLK2, KRT15, TMEM254, STAT1, OPTN, ALPK1, PSD4, VEGFA, KLK8, EFNB2, SUSD6, KRT80, ZNF354A, A2ML1, ZNF750, ARRDC4, GJB2, SLFN13, ESRP2, DUOXA1,
ABLIM1, NIPAL4, CDC50B, EXOSC6, RNF145, CLCA2, CSTA, ZNF185, ATP2B4, ATP1B3, ZFP3, DSG3, GABRE, XAF1, KCNK6, RESF1, RP11-488L18.4, IL1RN, FXYD3, TFAP2C, DTX3L, NDEL1, PLA2G4F, KRT4, PNLIPRP3,
TGFBI, LYPD3, PSMB8, ARSI, ZNF75A, OAS2, TJP2, CH507-42P11.8, CDKN2B, CDH1, EPAS1, MYH14, PROS1, TRIM38, MX1, SP140L, ANKRD12, KRT1, PITPNM3, ZNFX1, IFI6, FABP5P7, ELF3, IRF6, NOTCH3,
TRIM56, GRHL2, KLF4, PARP9, LRRK1, NIBAN1, LAD1, INPP5D, MTSS1, PRRG4, H3C6, RALGPS1, FAT2, ERV3-1, CDKN1A, CNOT6LP1, HSPB1, STON2, NLRP2, CASP4, EFNA5, VMP1, DAPK2, CD24, GJB6,
SEMA6D, ZNF605, IL20RB, EPB41L4A, PROM2, THBD, OVOL1, F11R, NECTIN1, MTRNR2L6, PER3, MGLL, SFN, CD44, ARGLU1, SBSN, JAG1, AOPEP, BST2, NLRC5, SLC2A1, RBM39, NECTIN4, CCDC9B, CALML3,
PPL, MRRF, ANKRD49, EMP2, ERCC5, MXD1, TMPRSS13, ZNF117, ARHGEF37, MAL2, ERBB3, EIF4A2, MAFB, GPCPD1, KRT6A, IFI27, SH3RF2, IFIH1, LRATD1, EPB41L4B, IQANK1, UPK3BL1, TCEA3, DSC3, HES2,
DDX60L, EEF2K, MT-ND3, CCNE2, TAF7, CYP4F3, RAPGEFL1, LY6D, CYP1B1, FZD6, GPNMB, IFI44, BICDL1, HSPA5, PKP1, KLK10, PTPRZ1, WWC3, TACC2, OSBPL2, TRIM29, TACSTD2, NDRG1, GRHL3, CASP1,
PLD1, BICD2, ZNF600, VAV3, SERPINB13, RXRA, TRIM22, TSPAN14, ZNF83, OAS3, ANXA8L1, ABCA1, DDX60, ITPRIP, APOL6, TMEM87A, GSN, AHR, TUBA4A, AQP3, SH3YL1, SP100, BARX2, ESRP1, LGALS8

Gene list: Nkx3 1-G9A-Uty Network Human Rwpe1 Rna-Seq GSE81439 1
Study: GSE81439
